Gene list: CPC020 PC3 24H-cortisone-10.0
Species: Homo sapiens
Database: Enrichr library LINCS L1000 Chem Pert
Set type: genes differentially expressed after treatment with a drug or compound
Resource: https://clue.io/

Up-regulated or higher (13):
- ABHD5 (abhydrolase domain containing 5, lysophosphatidic acid acyltransferase)
- ACKR4 (atypical chemokine receptor 4)
- ACTL7A (actin like 7A)
- ATP6V0C (ATPase H+ transporting V0 subunit c)
- BBX (BBX high mobility group box domain containing)
- CARD8 (caspase recruitment domain family member 8)
- CEP104 (centrosomal protein 104)
- CNPPD1 (cyclin Pas1/PHO80 domain containing 1)
- LILRB3 (leukocyte immunoglobulin like receptor B3)
- NOP14-AS1 (NOP14 antisense RNA 1)
- PKLR (pyruvate kinase L/R)
- SOX11 (SRY-box transcription factor 11)
- ZNF91 (zinc finger protein 91)

Down-regulated or lower (33):
- ACTB (actin beta)
- ADRB2 (adrenoceptor beta 2)
- ANXA2P2 (annexin A2 pseudogene 2)
- APOE (apolipoprotein E)
- ATP6V1C1 (ATPase H+ transporting V1 subunit C1)
- CCDC30 (coiled-coil domain containing 30)
- CCL18 (C-C motif chemokine ligand 18)
- COPS7B (COP9 signalosome subunit 7B)
- COPS8 (COP9 signalosome subunit 8)
- CROCC (ciliary rootlet coiled-coil, rootletin)
- CYP4A11 (cytochrome P450 family 4 subfamily A member 11)
- DLEC1 (DLEC1 cilia and flagella associated protein)
- DOCK6 (dedicator of cytokinesis 6)
- FSCN1 (fascin actin-bundling protein 1)
- GCLC (glutamate-cysteine ligase catalytic subunit)
- HMBS (hydroxymethylbilane synthase)
- ITCH (itchy E3 ubiquitin protein ligase)
- JADE2 (jade family PHD finger 2)
- KCND3 (potassium voltage-gated channel subfamily D member 3)
- LIN7A (lin-7 cell polarity scaffold A)
- LSR (lipolysis stimulated lipoprotein receptor)
- MAP4K5 (mitogen-activated protein kinase kinase kinase kinase 5)
- MRPS16 (mitochondrial ribosomal protein S16)
- NSUN6 (NOP2/Sun RNA methyltransferase 6)
- PGGT1B (protein geranylgeranyltransferase type I subunit beta)
- PIK3C2B (phosphatidylinositol-4-phosphate 3-kinase catalytic subunit type 2 beta)
- PLA2G4A (phospholipase A2 group IVA)
- POLB (DNA polymerase beta)
- PSME2 (proteasome activator subunit 2)
- RAB3GAP1 (RAB3 GTPase activating protein catalytic subunit 1)
- SKIC2 (SKI2 subunit of superkiller complex)
- ZNF451 (zinc finger protein 451)
- ZSCAN5A (zinc finger and SCAN domain containing 5A)
